Gene list: CRCGN016_MCF10A.WT.HP_24H:L06
Species: Homo sapiens
Database: Harmonizome dataset Carcinogenome Chemical Perturbation Carcinogenicity Signatures
Description: hydrazine sulfate 11.09 um perturbation at 24 h in MCF10A.WT.HP (Carcinogenome)
Set type: small molecule perturbation
Association: gene-small molecule perturbation associations by differential expression of gene following small molecule perturbation
Measurement: gene expression by L1000 assay

Increased expression (6):
- CCDC92 (coiled-coil domain containing 92)
- C2CD2 (C2 calcium dependent domain containing 2)
- EPN2 (epsin 2)
- KLHL9 (kelch like family member 9)
- BAX (BCL2 associated X, apoptosis regulator)
- FOCAD (focadhesin)

Decreased expression (10):
- PCNA (proliferating cell nuclear antigen)
- CDK4 (cyclin dependent kinase 4)
- ACAA1 (acetyl-CoA acyltransferase 1)
- CYP27B1 (cytochrome P450 family 27 subfamily B member 1)
- MTERF3 (mitochondrial transcription termination factor 3)
- HTRA1 (HtrA serine peptidase 1)
- TIPARP (TCDD inducible poly(ADP-ribose) polymerase)
- TSFM (Ts translation elongation factor, mitochondrial)
- CRTAM (cytotoxic and regulatory T cell molecule)
- ESF1 (ESF1 nucleolar pre-rRNA processing protein)
